Gene set: clofibrate-444
Species: Homo sapiens
Database: Harmonizome dataset CMAP Signatures of Differentially Expressed Genes for Small Molecules
Set type: small molecule perturbation
Association: gene-small molecule associations by differential expression of gene following small molecule perturbation
Measurement: gene expression by microarray

Increased expression (98):
POLA1, GADD45B, NOD1, SH3GL3, PARVA, BMAL1, GPRIN2, RGL1, BTBD2, TCOF1, AK1, POM121L2, GSK3A, RALGAPA1, ERG28, CCDC85C, CD5, POT1, CDC42EP2, BICRA, CEP85, DNASE1L1, GRPR, ICA1, SEMA4C,
PKNOX2, RBM5, RAPGEFL1, NTRK3, ESR1, TTLL4, PHEX, EPS8L1, CHAF1B, WTAP, GMEB2, BMPR2, ALAD, HTATIP2, YIPF2, WIZ, BRCA1, CDH15, COX16, YLPM1, ATP6V0A1, ZNF219, ICAM1, USF2, ASCL1,
ZBTB40, FOLR1, FASTKD5, TRMT1, FANCF, LMBR1L, UTY, IGHG1, TCTN1, RPLP2, EPX, AVL9, GOSR2, UTP25, NKIRAS2, IL1RAPL2, SNORA21, RPS11, HUS1, HNRNPA1, DHX38, TRIM23, BAHD1, ATF6, MBD3,
H1-2, PPIL2, SLC6A13, SLC16A2, MASP2, SLC38A7, RNASEL, ARHGEF5, HBB, LBP, CAMK2G, TBC1D16, LENEP, AKAP8L, SLC8B1, SLC11A1, THOC1, ARHGEF2, SLC45A2, ELMO2, FCHSD2, CEP192, NDRG4

Decreased expression (100):
- A4GNT (alpha-1,4-N-acetylglucosaminyltransferase)
- ABLIM3 (actin binding LIM protein family member 3)
- ADAM30 (ADAM metallopeptidase domain 30)
- AGPS (alkylglycerone phosphate synthase)
- ALPK1 (alpha kinase 1)
- ANXA2P1 (annexin A2 pseudogene 1)
- ARRB1 (arrestin beta 1)
- ASGR2 (asialoglycoprotein receptor 2)
- ATG10 (autophagy related 10)
- BHMT (betaine--homocysteine S-methyltransferase)
- BIRC7 (baculoviral IAP repeat containing 7)
- C5 (complement C5)
- C6 (complement C6)
- CD177 (CD177 molecule)
- CDH22 (cadherin 22)
- CEP70 (centrosomal protein 70)
- CNPY3 (canopy FGF signaling regulator 3)
- COL6A3 (collagen type VI alpha 3 chain)
- CORO7 (coronin 7)
- CRYAB (crystallin alpha B)
- CYB5R2 (cytochrome b5 reductase 2)
- CYP1A1 (cytochrome P450 family 1 subfamily A member 1)
- DCPS (decapping enzyme, scavenger)
- EGR2 (early growth response 2)
- FGFBP1 (fibroblast growth factor binding protein 1)
- FLCN (folliculin)
- FSHB (follicle stimulating hormone subunit beta)
- FXYD5 (FXYD domain containing ion transport regulator 5)
- GCKR (glucokinase regulator)
- GLDC (glycine decarboxylase)
- GMPPB (GDP-mannose pyrophosphorylase B)
- GPC3 (glypican 3)
- GPR176 (G protein-coupled receptor 176)
- H4C11 (H4 clustered histone 11)
- HERPUD1 (homocysteine inducible ER protein with ubiquitin like domain 1)
- HPGDS (hematopoietic prostaglandin D synthase)
- HTR1E (5-hydroxytryptamine receptor 1E)
- IRS4 (insulin receptor substrate 4)
- JAM2 (junctional adhesion molecule 2)
- JRKL (JRK like)
- KBTBD4 (kelch repeat and BTB domain containing 4)
- KCNJ14 (potassium inwardly rectifying channel subfamily J member 14)
- KLHL3 (kelch like family member 3)
- LGALS13 (galectin 13)
- LOC257152
- LOC729164
- MEIS1 (Meis homeobox 1)
- MRPL35 (mitochondrial ribosomal protein L35)
- MTARC1 (mitochondrial amidoxime reducing component 1)
- MTMR10 (myotubularin related protein 10)
- MYL5 (myosin light chain 5)
- NAA11 (N-alpha-acetyltransferase 11, NatA catalytic subunit)
- NAT9 (N-acetyltransferase 9)
- NCALD (neurocalcin delta)
- NDUFS7 (NADH:ubiquinone oxidoreductase core subunit S7)
- NIPAL2 (NIPA like domain containing 2)
- NOS2 (nitric oxide synthase 2)
- NRSN2 (neurensin 2)
- NUDT2 (nudix hydrolase 2)
- NUP42 (nucleoporin 42)
- OR10J1 (olfactory receptor family 10 subfamily J member 1)
- OR2S2 (olfactory receptor family 2 subfamily S member 2)
- OR5I1 (olfactory receptor family 5 subfamily I member 1)
- OSGIN1 (oxidative stress induced growth inhibitor 1)
- PICK1 (protein interacting with PRKCA 1)
- PLEK2 (pleckstrin 2)
- PODNL1 (podocan like 1)
- POP1 (POP1 ribonuclease P/MRP subunit)
- PRODH (proline dehydrogenase 1)
- PRRG2 (proline rich and Gla domain 2)
- PVRIG (PVR related immunoglobulin domain containing)
- RGP1 (RGP1 partner of RAB6A GEF complex)
- S1PR4 (sphingosine-1-phosphate receptor 4)
- SEC14L5 (SEC14 like lipid binding 5)
- SERPINB8 (serpin family B member 8)
- SERPINF1 (serpin family F member 1)
- SH2D2A (SH2 domain containing 2A)
- SLC25A28 (solute carrier family 25 member 28)
- SLC7A7 (solute carrier family 7 member 7)
- SLC9A5 (solute carrier family 9 member A5)
- SMO (smoothened, frizzled class receptor)
- SOD3 (superoxide dismutase 3)
- SOX21 (SRY-box transcription factor 21)
- SPP2 (secreted phosphoprotein 2)
- ST6GALNAC2 (ST6 N-acetylgalactosaminide alpha-2,6-sialyltransferase 2)
- STMN4 (stathmin 4)
- TAAR2 (trace amine associated receptor 2)
- TASL (TLR adaptor interacting with endolysosomal SLC15A4)
- TEDC2 (tubulin epsilon and delta complex 2)
- TEX13B (testis expressed 13B)
- TFAP4 (transcription factor AP-4)
- TMPRSS5 (transmembrane serine protease 5)
- TMSB15A (thymosin beta 15A)
- TMSB4Y (thymosin beta 4 Y-linked)
- TRAF6 (TNF receptor associated factor 6)
- TRMT2A (tRNA methyltransferase 2A)
- UCP1 (uncoupling protein 1)
- VIM (vimentin)
- YJU2 (YJU2 splicing factor homolog)
- ZNF74 (zinc finger protein 74)
